Set: PRKCZ KO MOUSE GSE29145 SAMPLE 1242
Species: Mus musculus
Database: KEA3, kinase perturbations GEO library
Content: genes that change after a single kinase is perturbed (GEO study)

Genes (173):
Cdk20 Rhobtb1 Hlf Chtf18 A330043J11Rik Klhl10 Iglc3 Rag2 A930018M24Rik Agrp 2310047D07Rik 4930588J15Rik Zfp750 Stab2 4930505N22Rik LOC100503611 Ucp3 9330198N18Rik Fam78b Pik3ip1 Gipc3 Rfx8 Gdpgp1 Tcp10a Celsr1
Flt3l LOC497255 Sox18 H2-T11-ps 2900052N01Rik Gjd4 Ypel3 Klk1b5 Ccng2 Gm19277 Zc3h3 Serinc2 Bcl2l11 Kif20a Tmt1a3 B4galnt4 AU015230 Hdac11 LOC100125594 Emilin2 Mgll Cma2 Tbx5 Dusp18 Atosa
LOC100505088 Slc25a22 Zfyve21 Zscan2 Pdxp Cbx2 Qpct Tmem174 Map2k6 Abcd4 Lama1 Ubald2 Shd Msmb Tex48 Cldn5 Tcp11l2 Vsig8 Ccdc33 Cyp1a1 Chad Herpud1 Gm2090 Tmem82 H3c14
Stard6 Speer3 Gpam Spmip9 AU023617 Klk1b21 Rsph1 Tmc4 D130051D11Rik Dctn5 Lpar6 Gbp6 BC048507 Lum D730045B01Rik Slc22a16 Hmgb4 Irx1 Cenpf 1700001K19Rik Akp3 Cfap126 Fmo4 Grin1 Ccdc61
Hadh 4933435E02Rik Usp17lc Baiap3 Cdsn 1700010B09Rik Odad4 Prxl2b Aldh1a1 AI118078 Magea8 Frat1 Rbm38 Ano10 6720475J19Rik Alas2 Chchd2l2 LOC552874 Vax1 Zfp354b Elmod3 1700003E16Rik Gm3893 Dynlt1a 4933433G08Rik
Gbgt1 Mospd4 Adam6b Plekhf1 Sult1c1 Gsc Gp1ba Nphs1 Pkd2l1 2700079J08Rik Shld1 Slc1a7 H2ac23 1700003P14Rik Trhr2 Pcdha11 Coq7 Slc16a13 Fam170b 4631423B10Rik Txnip Fbxo32 Pfkfb1 Rab5c Zdhhc19
Ift70b Mgat4e AI429214 Gbp10 Lgals4 Birc7 Art5 Tmc7 4930533B01Rik Dapk2 AV099323 A330049N07Rik Zbtb16 Tmem86a Aicda 1700018F24Rik Lce1d Amotl2 2900057H02Rik Chrm3 Zfp87 Dvl3 H2-T24
